Organism: Mus musculus
Source: LncRNA2Target, expression changes after lncRNA knockdown or overexpression

Genes that go up (87):
- Tinagl1 (tubulointerstitial nephritis antigen-like 1)
- C1qtnf3 (C1q and tumor necrosis factor related protein 3)
- Ccn2 (cellular communication network factor 2)
- Pls3 (plastin 3 (T-isoform))
- Phldb2 (pleckstrin homology like domain, family B, member 2)
- Ccl8 (C-C motif chemokine ligand 8)
- Plat (plasminogen activator, tissue)
- Scara3 (scavenger receptor class A, member 3)
- Cd44 (CD44 antigen)
- Fez2 (fasciculation and elongation protein zeta 2)
- Plce1 (phospholipase C, epsilon 1)
- Cpe (carboxypeptidase E)
- Cryab (crystallin, alpha B)
- Fez1 (fasciculation and elongation protein zeta 1)
- Maoa (monoamine oxidase A)
- Thbs2 (thrombospondin 2)
- Ctsk (cathepsin K)
- Il1rl1 (interleukin 1 receptor-like 1)
- Rasl11b (RAS-like, family 11, member B)
- Niban1 (niban apoptosis regulator 1)
- Gsta4 (glutathione S-transferase, alpha 4)
- Mcub (mitochondrial calcium uniporter dominant negative beta subunit)
- Cd24a (CD24a antigen)
- Specc1 (sperm antigen with calponin homology and coiled-coil domains 1)
- Lpin3 (lipin 3)
- Col12a1 (collagen, type XII, alpha 1)
- Gadd45b (growth arrest and DNA-damage-inducible 45 beta)
- Actg2 (actin, gamma 2, smooth muscle, enteric)
- Steap1 (six transmembrane epithelial antigen of the prostate 1)
- Slc7a3 (solute carrier family 7 (cationic amino acid transporter, y+ system), member 3)
- Scel (sciellin)
- Avpr1a (arginine vasopressin receptor 1A)
- Neat1 (nuclear paraspeckle assembly transcript 1 (non-protein coding))
- Sumf1 (sulfatase modifying factor 1)
- Kcne4 (potassium voltage-gated channel, Isk-related subfamily, gene 4)
- Anxa3 (annexin A3)
- Sox11 (SRY (sex determining region Y)-box 11)
- Lamc2 (laminin, gamma 2)
- Capg (capping actin protein, gelsolin like)
- Gla (galactosidase, alpha)
- Ddit3 (DNA-damage inducible transcript 3)
- Mfsd1 (major facilitator superfamily domain containing 1)
- Rin1 (Ras and Rab interactor 1)
- Selenom (selenoprotein M)
- Flnb (filamin, beta)
- Csgalnact1 (chondroitin sulfate N-acetylgalactosaminyltransferase 1)
- Trib3 (tribbles pseudokinase 3)
- Tm4sf1 (transmembrane 4 superfamily member 1)
- Perp (PERP, TP53 apoptosis effector)
- Serpine2 (serine (or cysteine) peptidase inhibitor, clade E, member 2)
- Unc5b (unc-5 netrin receptor B)
- Ccn3 (cellular communication network factor 3)
- Pmaip1 (phorbol-12-myristate-13-acetate-induced protein 1)
- Gba1 (glucosylceramidase beta 1)
- Slc39a6 (solute carrier family 39 (metal ion transporter), member 6)
- Serpine1 (serine (or cysteine) peptidase inhibitor, clade E, member 1)
- Rai14 (retinoic acid induced 14)
- Tmem263 (transmembrane protein 263)
- Serpinb9b (serine (or cysteine) peptidase inhibitor, clade B, member 9b)
- Pdpn (podoplanin)
- Ankrd1 (ankyrin repeat domain 1)
- Pla2g4a (phospholipase A2, group IVA (cytosolic, calcium-dependent))
- Ttll1 (tubulin tyrosine ligase-like 1)
- Fam50a (family with sequence similarity 50, member A)
- BC005624 (cDNA sequence BC005624)
- Clba1 (clathrin binding box of aftiphilin containing 1)
- F2r (coagulation factor II thrombin receptor)
- Chac1 (ChaC, cation transport regulator 1)
- Ifi30 (interferon gamma inducible protein 30)
- Septin8 (septin 8)
- Dpysl3 (dihydropyrimidinase-like 3)
- Cnn3 (calponin 3, acidic)
- Ccl7 (C-C motif chemokine ligand 7)
- Acta1 (actin alpha 1, skeletal muscle)
- Thbd (thrombomodulin)
- Rerg (RAS-like, estrogen-regulated, growth-inhibitor)
- Il1rn (interleukin 1 receptor antagonist)
- Inhba (inhibin beta-A)
- Plaur (plasminogen activator, urokinase receptor)
- Adamtsl5 (ADAMTS-like 5)
- Cgref1 (cell growth regulator with EF hand domain 1)
- Bex3 (brain expressed X-linked 3)
- 5730408K05Rik (RIKEN cDNA 5730408K05 gene)
- Rcn1 (reticulocalbin 1)
- Procr (protein C receptor, endothelial)
- Tpm1 (tropomyosin 1, alpha)
- Actc1 (actin, alpha, cardiac muscle 1)

Genes that go down (64):
- Sox18 (SRY (sex determining region Y)-box 18)
- Ak4 (adenylate kinase 4)
- Nr1d1 (nuclear receptor subfamily 1, group D, member 1)
- Dusp1 (dual specificity phosphatase 1)
- Ptn (pleiotrophin)
- Tgm2 (transglutaminase 2, C polypeptide)
- Iigp1 (interferon inducible GTPase 1)
- Lcn2 (lipocalin 2)
- Wipi1 (WD repeat domain, phosphoinositide interacting 1)
- Fos (Fos proto-oncogene, AP-1 transcription factor subunit)
- Crat (carnitine acetyltransferase)
- C1ra (complement component 1, r subcomponent A)
- Ggt5 (gamma-glutamyltransferase 5)
- Ecrg4 (ECRG4 augurin precursor)
- Cldn1 (claudin 1)
- Reep6 (receptor accessory protein 6)
- Itpk1 (inositol 1,3,4-triphosphate 5/6 kinase)
- Elovl4 (ELOVL fatty acid elongase 4)
- Pim1 (Pim1, proto-oncogene, serine/threonine kinase)
- Junb (jun B proto-oncogene, AP-1 transcription factor subunit)
- Ermp1 (endoplasmic reticulum metallopeptidase 1)
- Fgf10 (fibroblast growth factor 10)
- Lipe (lipase E, hormone sensitive type)
- Egr1 (early growth response 1)
- Peg3 (paternally expressed 3)
- Isyna1 (myo-inositol 1-phosphate synthase A1)
- Fgf13 (fibroblast growth factor 13)
- Ear1 (eosinophil-associated, ribonuclease A family, member 1)
- Dbt (dihydrolipoamide branched chain transacylase E2)
- Ier2 (immediate early response 2)
- St3gal1 (ST3 beta-galactoside alpha-2,3-sialyltransferase 1)
- Mmd2 (monocyte to macrophage differentiation-associated 2)
- Slc2a4 (solute carrier family 2 (facilitated glucose transporter), member 4)
- Pim3 (Pim3, proto-oncogene, serine/threonine kinase)
- Tnrc6b (trinucleotide repeat containing 6b)
- Cluh (clustered mitochondria homolog)
- Pnpla2 (patatin-like phospholipase domain containing 2)
- Cidec (cell death-inducing DFFA-like effector c)
- Bcat2 (branched chain aminotransferase 2, mitochondrial)
- Magt1 (magnesium transporter 1)
- Nid2 (nidogen 2)
- Abhd15 (abhydrolase domain containing 15)
- AU020206 (expressed sequence AU020206)
- Zfp36 (zinc finger protein 36)
- Pla2g15 (phospholipase A2, group XV)
- Egr2 (early growth response 2)
- Slc25a44 (solute carrier family 25, member 44)
- Mgarp (mitochondria localized glutamic acid rich protein)
- Ak2 (adenylate kinase 2)
- Cib2 (calcium and integrin binding family member 2)
- C3 (complement component 3)
- Stat5a (signal transducer and activator of transcription 5A)
- Acacb (acetyl-Coenzyme A carboxylase beta)
- Clstn3 (calsyntenin 3)
- Retnla (resistin like alpha)
- Slc1a5 (solute carrier family 1 (neutral amino acid transporter), member 5)
- Egln3 (egl-9 family hypoxia-inducible factor 3)
- Chp1 (calcineurin-like EF hand protein 1)
- Itpka (inositol 1,4,5-trisphosphate 3-kinase A)
- Ifi27l2a (interferon, alpha-inducible protein 27 like 2A)
- Pik3r1 (phosphoinositide-3-kinase regulatory subunit 1)
- A530016L24Rik (RIKEN cDNA A530016L24 gene)
- Nmnat1 (nicotinamide nucleotide adenylyltransferase 1)
- Psap (prosaposin)

Experiment: AK017076 experiment 17
